# BRD-K95138506_-666_A375_6.0_h_10.0_um

Organism: Homo sapiens
Source: Harmonizome dataset LINCS L1000 CMAP Signatures of Differentially Expressed Genes for Small Molecules
Set type: small molecule perturbation
Association: gene-small molecule associations by differential expression of gene following small molecule perturbation
Measurement: gene expression by L1000 assay

Increased expression (71):
1060P11.3, ABCG1, ACKR3, AEBP1, AK4, ALDOC, ATF3, BGN, BHLHE40, BNIP3, BNIP3L, CASP7, CD55, CDKN1A, CHIC2, CHST2, CKB, CLDN3, CLIC4, COMP, DDIT4, DUSP1, EGLN3, ENO2, FAM162A,
GCLC, GLRX, GPI, HILPDA, HMOX1, HOXC10, IGFBP3, IL6, INHBA, ISG20, KDM7A, KHDRBS3, LARP6, MAOB, MT1M, NDRG1, NFIL3, NR4A1, P4HA1, P4HA2, PCSK6, PDGFA, PDGFRA, PFKFB3, PFKP,
PGK1, PLA2G2A, PLOD2, PMAIP1, RAB40B, RGS2, RNMT, SLC2A1, SLC2A3, SLC39A8, STC1, STC2, TFF3, THBS2, TMEM176A, TMSB15A, TNIP1, TXNRD1, UFM1, VEGFA, WSB1

Decreased expression (17):
DNAJB1 PLK1 CCNF CYP1B1 KRT4 CYP4B1 CEMIP2 TIPARP DKK1 SPINK1 AKR1B10 SMARCA1 FZD2 POLE2 PITX1 HSPA1A PSCA
